Set: CPC006 WSUDLCL2 6H-BRD-K52075040-44.4
Species: Homo sapiens
Database: Enrichr library LINCS L1000 Chem Pert
Set type: genes differentially expressed after treatment with a drug or compound
Resource: https://clue.io/

Up-regulated or higher (114):
PTPRJ, BSPRY, CDC14B, SMC1A, CYLD, FAM53B, LHFPL6, PKP3, DENR, ABCA2, DDR2, OSGIN1, AASS, UBE2C, EPS8, PHGDH, RPA1, AURKA, AKAP9, RITA1, PMP22, CLN5, RAD50, ERLIN1, AKAP13,
CORO1A, ACSBG1, PLXNA1, CD6, COQ8A, RAB5C, C5, ZNHIT2, ANKRD12, ALDH9A1, PSORS1C2, EP300, DNTTIP2, EPOR, AK2, ENPP1, CBLL1, PTK2B, GTF2E2, HHLA1, CALM3, CYP2E1, CCL25, CDHR1, AAK1,
BMP8A, ADH5, WNT7A, ZNF586, NPAS2, BAP1, BMP15, CD81, CTSZ, BNC2, NPAS1, NPRL3, PLK1, SOS2, DICER1, REEP4, DHPS, CNTN1, BLK, CNGB3, CDK16, NREP, CALHM2, CLN3, LILRB3,
TRIM13, CUL9, ASMTL, JMJD7, SOX11, NTRK2, HIGD1B, CLEC16A, CYP2W1, TMEM109, FBXO9, CEP104, DYNC2LI1, PTMA, HNF4G, ADAMTS7, EPHA3, CASKIN2, CDH3, STX1A, POLG2, AP1S1, HSP90B1, LUM, LLPH,
ITGB3, C2CD5, WSB2, ISOC1, OGFOD2, AMPD1, DR1, NR2F6, DBH, NPBWR2, CGREF1, KLK3, APEH, AKAP8L

Down-regulated or lower (59):
- PAFAH1B3 (platelet activating factor acetylhydrolase 1b catalytic subunit 3)
- PPP1R17 (protein phosphatase 1 regulatory subunit 17)
- DCUN1D4 (defective in cullin neddylation 1 domain containing 4)
- ATXN2L (ataxin 2 like)
- TLR4 (toll like receptor 4)
- CDC20 (cell division cycle 20)
- BLMH (bleomycin hydrolase)
- GNA11 (G protein subunit alpha 11)
- ERG28 (ergosterol biosynthesis 28 homolog)
- SMNDC1 (survival motor neuron domain containing 1)
- TIMM9 (translocase of inner mitochondrial membrane 9)
- CAMK2G (calcium/calmodulin dependent protein kinase II gamma)
- ITFG2 (integrin alpha FG-GAP repeat containing 2)
- DDX19A (DEAD-box helicase 19A)
- SLC25A4 (solute carrier family 25 member 4)
- EYA2 (EYA transcriptional coactivator and phosphatase 2)
- LPGAT1 (lysophosphatidylglycerol acyltransferase 1)
- ZNF132 (zinc finger protein 132)
- ANK2 (ankyrin 2)
- CD27 (CD27 molecule)
- KPLCE (KPRP N-terminal and LCE C-terminal like protein)
- DKC1 (dyskerin pseudouridine synthase 1)
- IARS2 (isoleucyl-tRNA synthetase 2, mitochondrial)
- ELP6 (elongator acetyltransferase complex subunit 6)
- ELK4 (ETS transcription factor ELK4)
- APRT (adenine phosphoribosyltransferase)
- AOAH (acyloxyacyl hydrolase)
- POLR2K (RNA polymerase II, I and III subunit K)
- ABCA5 (ATP binding cassette subfamily A member 5)
- DSP (desmoplakin)
- GDPD5 (glycerophosphodiester phosphodiesterase domain containing 5)
- BGN (biglycan)
- ALOX5 (arachidonate 5-lipoxygenase)
- NRP1 (neuropilin 1)
- ABI2 (abl interactor 2)
- ACKR1 (atypical chemokine receptor 1 (Duffy blood group))
- CAPRIN2 (caprin family member 2)
- TCF12 (transcription factor 12)
- CDK16 (cyclin dependent kinase 16)
- LHCGR (luteinizing hormone/choriogonadotropin receptor)
- DLEC1 (DLEC1 cilia and flagella associated protein)
- ADCK2 (aarF domain containing kinase 2)
- COL19A1 (collagen type XIX alpha 1 chain)
- CEP164 (centrosomal protein 164)
- PTPN22 (protein tyrosine phosphatase non-receptor type 22)
- CCL11 (C-C motif chemokine ligand 11)
- GNAT1 (G protein subunit alpha transducin 1)
- GBX2 (gastrulation brain homeobox 2)
- LCOR (ligand dependent nuclear receptor corepressor)
- HOOK1 (hook microtubule tethering protein 1)
- ABHD5 (abhydrolase domain containing 5, lysophosphatidic acid acyltransferase)
- TJP1 (tight junction protein 1)
- HGC6.3 (uncharacterized LOC100128124)
- PIK3C3 (phosphatidylinositol 3-kinase catalytic subunit type 3)
- ARL1 (ARF like GTPase 1)
- KRT84 (keratin 84)
- TERT (telomerase reverse transcriptase)
- SCP2 (sterol carrier protein 2)
- CPOX (coproporphyrinogen oxidase)
